Organism: Homo sapiens
Source: Enrichr library LINCS L1000 Chem Pert
Set type: genes differentially expressed after treatment with a drug or compound
Resource: https://clue.io/

Up-regulated or higher (135):
- EXOG (exo/endonuclease G)
- CALCRL (calcitonin receptor like receptor)
- C9ORF38
- IGHM (immunoglobulin heavy constant mu)
- NRG1 (neuregulin 1)
- DCLK1 (doublecortin like kinase 1)
- KIRREL1 (kirre like nephrin family adhesion molecule 1)
- MAP3K4 (mitogen-activated protein kinase kinase kinase 4)
- LST1 (leukocyte specific transcript 1)
- HSPH1 (heat shock protein family H (Hsp110) member 1)
- ELAC2 (elaC ribonuclease Z 2)
- AIRIM (AFG2 interacting ribosome maturation factor)
- ALAS1 (5'-aminolevulinate synthase 1)
- PAGR1 (PAXIP1 associated glutamate rich protein 1)
- CMPK1 (cytidine/uridine monophosphate kinase 1)
- FZD9 (frizzled class receptor 9)
- ABRAXAS2 (abraxas 2, BRISC complex subunit)
- CHRDL1 (chordin like 1)
- ANGEL2 (angel homolog 2)
- COL1A1 (collagen type I alpha 1 chain)
- GNAI3 (G protein subunit alpha i3)
- PNLIPRP2 (pancreatic lipase related protein 2 (gene/pseudogene))
- B4GALT6 (beta-1,4-galactosyltransferase 6)
- ATXN2L (ataxin 2 like)
- ALDH3B1 (aldehyde dehydrogenase 3 family member B1)
- PMPCA (peptidase, mitochondrial processing subunit alpha)
- ATP6V0A2 (ATPase H+ transporting V0 subunit a2)
- AHCYL2 (adenosylhomocysteinase like 2)
- RNH1 (ribonuclease/angiogenin inhibitor 1)
- HSD17B2 (hydroxysteroid 17-beta dehydrogenase 2)
- CYP1B1 (cytochrome P450 family 1 subfamily B member 1)
- AP3S2 (adaptor related protein complex 3 subunit sigma 2)
- DRD1 (dopamine receptor D1)
- CAPNS1 (calpain small subunit 1)
- RETREG2 (reticulophagy regulator family member 2)
- SYNRG (synergin gamma)
- CTNNA1 (catenin alpha 1)
- HNRNPH2 (heterogeneous nuclear ribonucleoprotein H2)
- PLPBP (pyridoxal phosphate binding protein)
- ST3GAL6 (ST3 beta-galactoside alpha-2,3-sialyltransferase 6)
- RADX (RPA1 related single stranded DNA binding protein, X-linked)
- ARL4C (ARF like GTPase 4C)
- APEH (acylaminoacyl-peptide hydrolase)
- ARHGAP35 (Rho GTPase activating protein 35)
- AKR1C2 (aldo-keto reductase family 1 member C2)
- CPNE3 (copine 3)
- CLEC16A (C-type lectin domain containing 16A)
- BPESC1 (blepharophimosis, epicanthus inversus and ptosis candidate 1)
- LHFPL6 (LHFPL tetraspan subfamily member 6)
- TMT1A (thiol methyltransferase 1A)
- ERBB3 (erb-b2 receptor tyrosine kinase 3)
- GOLGA1 (golgin A1)
- KHDRBS3 (KH RNA binding domain containing, signal transduction associated 3)
- FRS2 (fibroblast growth factor receptor substrate 2)
- FOXG1 (forkhead box G1)
- CCNA2 (cyclin A2)
- ASS1 (argininosuccinate synthase 1)
- TNFRSF9 (TNF receptor superfamily member 9)
- LYN (LYN proto-oncogene, Src family tyrosine kinase)
- CDKN2A (cyclin dependent kinase inhibitor 2A)
- DST (dystonin)
- KCNK10 (potassium two pore domain channel subfamily K member 10)
- ZNF586 (zinc finger protein 586)
- C9orf40 (chromosome 9 open reading frame 40)
- SNX6 (sorting nexin 6)
- PKP3 (plakophilin 3)
- DHRS12 (dehydrogenase/reductase 12)
- IL1R1 (interleukin 1 receptor type 1)
- ATP2B2 (ATPase plasma membrane Ca2+ transporting 2)
- MTERF3 (mitochondrial transcription termination factor 3)
- CSNK1G2 (casein kinase 1 gamma 2)
- HEXIM1 (HEXIM P-TEFb complex subunit 1)
- FBXO24 (F-box protein 24)
- RREB1 (ras responsive element binding protein 1)
- ETAA1 (ETAA1 activator of ATR kinase)
- DSN1 (DSN1 component of MIS12 kinetochore complex)
- NCR1 (natural cytotoxicity triggering receptor 1)
- BFSP2 (beaded filament structural protein 2)
- GRK6 (G protein-coupled receptor kinase 6)
- BABAM2 (BRISC and BRCA1 A complex member 2)
- BAX (BCL2 associated X, apoptosis regulator)
- NABP2 (nucleic acid binding protein 2)
- DUSP1 (dual specificity phosphatase 1)
- ACADL (acyl-CoA dehydrogenase long chain)
- BTF3P11 (basic transcription factor 3 pseudogene 11)
- LAMB4 (laminin subunit beta 4)
- TEDC2 (tubulin epsilon and delta complex 2)
- GHR (growth hormone receptor)
- RARB (retinoic acid receptor beta)
- PLXND1 (plexin D1)
- FBN1 (fibrillin 1)
- ATOX1 (antioxidant 1 copper chaperone)
- TAF9B (TATA-box binding protein associated factor 9b)
- KCNF1 (potassium voltage-gated channel modifier subfamily F member 1)
- INTS9 (integrator complex subunit 9)
- CCNA1 (cyclin A1)
- ATXN10 (ataxin 10)
- CACNA1D (calcium voltage-gated channel subunit alpha1 D)
- CNOT8 (CCR4-NOT transcription complex subunit 8)
- ANXA11 (annexin A11)
- CNNM3 (cyclin and CBS domain divalent metal cation transport mediator 3)
- PPIG (peptidylprolyl isomerase G)
- ITGB3 (integrin subunit beta 3)
- CASQ2 (calsequestrin 2)
- CCKBR (cholecystokinin B receptor)
- GADD45A (growth arrest and DNA damage inducible alpha)
- NR2F6 (nuclear receptor subfamily 2 group F member 6)
- PPP2R2D (protein phosphatase 2 regulatory subunit Bdelta)
- ZNF83 (zinc finger protein 83)
- COL18A1 (collagen type XVIII alpha 1 chain)
- P4HTM (prolyl 4-hydroxylase, transmembrane)
- POLR2I (RNA polymerase II subunit I)
- PSEN1 (presenilin 1)
- ACOX3 (acyl-CoA oxidase 3, pristanoyl)
- MELK (maternal embryonic leucine zipper kinase)
- BRCA1 (BRCA1 DNA repair associated)
- ZNF821 (zinc finger protein 821)
- CA5BP1 (carbonic anhydrase 5B pseudogene 1)
- BAP1 (BRCA1 associated deubiquitinase 1)
- DMAC2 (distal membrane arm assembly component 2)
- APBB2 (amyloid beta precursor protein binding family B member 2)
- DPT (dermatopontin)
- C11orf71 (chromosome 11 open reading frame 71)
- PRKCQ (protein kinase C theta)
- HNRNPL (heterogeneous nuclear ribonucleoprotein L)
- CDC27 (cell division cycle 27)
- PRY (PTPN13 like Y-linked)
- STAT3 (signal transducer and activator of transcription 3)
- TCP11L1 (t-complex 11 like 1)
- ELP4 (elongator acetyltransferase complex subunit 4)
- COCH (cochlin)
- ALAD (aminolevulinate dehydratase)
- CRH (corticotropin releasing hormone)
- GULP1 (GULP PTB domain containing engulfment adaptor 1)
- ZNF862 (zinc finger protein 862)

Down-regulated or lower (119):
EIF5A, RGS10, BLZF1, CROCCP2, EHMT1, NMT1, HLA-DMA, IPO9, DDX3X, ERLIN1, FOXD2, GNPDA1, DGKA, DOCK6, DSP, ATP6V1D, NOP14-AS1, CNOT4, PGRMC1, EHD1, ILF3, ARHGAP44, CASP3, ZNF148, ELF5,
TMCO1, BTG3, WASHC4, RFX5, FBXO11, PCM1, COX7B, CDHR1, PPIC, CLEC4M, UBE3C, RECK, KCNA6, BAHCC1, ARIH2, SGF29, EP300, PRKAR1B, CGGBP1, ALX3, ACSBG1, CLN3, ARHGAP33, CSN2, AASDHPPT,
DNAJC4, EHBP1, ITFG2, AHR, COX7A2, GJD2, STAT5B, APC2, CDK5RAP3, ZNF232, USP14, CCL5, KDELR2, HLA-DRA, CACNA1I, RAC2, ATP6V0E2, DTNA, NOX4, CD63, CASKIN2, PRR15L, KDM3A, GABRB1, JPT2,
ANXA2P3, DMAC2L, ERAP1, POLR2E, NOSIP, BNC2, ARHGEF17, EYA2, PTPRB, ELOVL6, NPR2, LPGAT1, HAVCR1, XBP1, AIMP2, MAPKAPK2, FDFT1, JMJD6, CDADC1, ATP6V1C1, GAPDH, GPAA1, CLEC7A, ARHGAP25, ELK4,
CALM1, ATRAID, SH3BP5, GHITM, BMP6, DAXX, TSSK2, AAK1, GTF2I, LRP10, NFKBIE, NPAS2, B3GALT1, PUS7L, PGGT1B, EXOSC4, GUF1, CDKN1C, DNTTIP2

Set: CPC019 A549 6H-vorinostat-10.0
